Organism: Homo sapiens
Source: Harmonizome dataset Tahoe Therapeutics Tahoe 100M Perturbation Atlas
Set type: drug perturbation
Association: gene-drug perturbation associations by differential expression of gene following drug perturbation
Measurement: gene expression by RNA-seq

Increased expression (100):
IGFBP3, AKAP12, ADAMTS6, PODXL, THBS2, COL8A1, TRIO, DST, LOXL2, ZC3HAV1, SEPTIN9, NAV1, PLAT, VEGFC, RSAD2, HIVEP3, ZBTB20, SLC5A3, DCBLD2, EFNA5, SEMA5A, SLC39A11, SFTPA2, FBN1, IFIT2,
ABCA1, IFIT1, MRPS6, ELL2, TFPI, DLG1, PSD3, AKAP9, GLIS3, RAD51B, KCNQ5, KLF7, CACNA2D3, SUCNR1, NHS, AFDN, IFIT3, RABGEF1, AUTS2, IMMP2L, GPC6, LINGO2, ITGB1, ZEB2, N4BP1,
ABCC4, WARS1, EGFR, GOLGA2, PRSS23, UTY, FRMD4A, SP3, JAZF1, VEGFA, PTPN12, NEK7, NR3C1, ITCH, EXOC6B, HERC4, EHBP1, FRMD5, CD109, CALD1, HERC5, UBQLN1, ANKRD36, ESYT2, GULP1,
SENP6, SLCO1B3, SLC41A2, CRIM1, DNAAF9, PPP2CB, GRB10, TNNT1, ZBTB7C, DIRAS3, YEATS2, BLTP1, L1CAM, SERPINB6, FN1, RPS6KC1, OBSCN, TMEM39A, TDRD7, FLNB, KIF13A, BACE2, ANO6, CEP170, KDM6A

Decreased expression (100):
TMSB10, UBC, VIM, HSPA5, GAPDH, SPARC, HSP90B1, COL3A1, AHNAK, PTMA, HSP90AB1, S100A10, CD44, S100A6, MT2A, POTEF, PKM, EEF2, CALR, SCD, LMNA, RHOBTB3, RPS27A, LDHA, ARL6IP1,
ENO1, TMSB4X, SQSTM1, NAP1L1, LOC112694756, SLC25A37, PDIA3, PRRC2C, PALM2AKAP2, NPM1, NUCKS1, PFN1, RPL23, JUN, MARCKS, EIF1, RPS3, GARS1, SRRM2, APP, ASPH, TPT1, CD99, BNIP3L, EIF4A1,
MDM2, CSTB, CTNNA1, TAGLN2, RPS24, RPS19, B2M, CERS2, RPS8, VMP1, KCNMA1, PDIA4, OGA, MT1X, PDIA6, RPLP1, SPDYA, FTL, HMGB2, GBE1, RPS5, PCBP2, RACK1, YWHAG, RPL28,
CALU, PABPC1, ACTG1, RPS6, CENPF, PTPN14, RPLP2, HDAC9, SON, SEPTIN7, SET, TPM3, SP100, HIVEP2, ETS1, MYH9, ATP1B1, TAOK1, RRBP1, SH3BP5, HSPD1, SEC61G, FLNA, SF3B2, CDK6

Set: Methylprednisolone succinate_A-172
Methylprednisolone succinate perturbation in A-172 cell line (Tahoe Therapeutics)
